Organism: Homo sapiens
Source: Enrichr library LINCS L1000 Chem Pert Consensus Sigs
Set type: genes differentially expressed after treatment with a drug or compound
Resource: https://maayanlab.cloud/sigcom-lincs/#/Download

Up-regulated or higher (243):
SCD5, BZW1, MGAM, SLPI, MRPL13, PTEN, FAM171A1, ATP2B1, VCAM1, PYROXD1, MGLL, SQOR, FEM1C, PDGFD, ARHGAP29, GBA3, GNAI1, TFPI, PEG10, HSD11B1, SAT1, LACTB2, CDCP1, PCK1, PRKAR2B,
BICC1, NUDCD3, CDH6, SFN, ENPEP, MAOA, LPAR1, HAL, BBOX1, OPHN1, EPN2, OSBPL8, RAPGEF5, GATM, KRT10, NSG1, FSCN1, SERPINE1, LSM8, NOTCH2NLA, MCL1, IL7R, NELL2, MPC1, CALML3,
MT1M, CST6, PLIN2, TSC22D3, CAST, SCG5, GAL, TACSTD2, CRIP1, TPSB2, RCAN2, RGS2, NFKBIA, PAK1, KRT5, F3, PDK4, ANXA1, CEBPD, DUSP6, AMACR, PAPSS2, SDHAF3, PLAT, FJX1,
CYB5A, TUBA1A, TEK, TMEM176B, AGTR1, CHGB, SV2C, PON2, S100A9, ADH5, RBP1, ELOB, DNAJB1, KRT6B, SPRR1B, CYP51A1, QDPR, ACOX1, SELENOW, NETO2, CXCL8, SLC4A4, HSPA13, SLC3A1, ACOX2,
S100A10, AAMDC, HSPA2, MDFIC, AHR, SLC17A3, SEMA6A, JUP, CAVIN3, GLRX, NAMPT, PHF20, GOLPH3L, HEATR1, TMEM45A, VCAN, CA12, RGCC, JPT1, TIPARP, MT1H, S100A2, ZBTB20, NDRG1, DNAJB4,
GIMAP6, HMGCS1, GBE1, TPSAB1, VPS28, RPS6KA2, FXYD2, GRB7, ZDHHC11, AHNAK, AKR1B1, RBKS, OPN3, ALDH8A1, FLRT3, MAP3K5, DEFB1, SYNPO, ANPEP, PDZD2, DYNLT1, PLK1, PRKCA, IMPACT, DLD,
SLCO4C1, ADAMTS1, FAR2, MT1X, ECI2, PBLD, MT1E, SLC1A1, NEFM, LEPR, EHHADH, PTX3, TMEM176A, CXCL14, LAMB1, UCHL1, NME5, CIB1, CHRNA3, EIF1AY, RPS17, DDX3Y, LXN, ECHDC3, DDIT4,
SRGN, ADIRF, KHDRBS3, BHMT, DUSP1, GMFB, NNMT, NME7, GADD45B, KRT6A, SAMSN1, RARRES1, CFD, TUBB6, CRIP2, HSPA12A, RGS1, KDM5D, AGT, PPP2R3A, RPL36, BIRC3, ASS1, THBD, COMMD8,
RHOB, KCTD3, CDC42EP3, HERPUD1, KLF9, ZG16, LPL, INSM1, ACAA2, HPRT1, MYO1B, PUF60, TGFBR2, ABCC4, COG2, CGRRF1, CLIC5, TIMM9, MAP2K5, TMSB15A, AOC1, PDZK1IP1, AMD1, ACOT9, TM4SF1,
ALDOB, NDUFB7, MARCKS, BEX3, SERPINB6, CSTA, MT1F, FABP5, TMEM100, TSPAN12, PDZK1, NMU, DCTN3, SRD5A1, DHCR24, LSM5, CASP1, FAM50B

Down-regulated or lower (245):
MMP9, LYZ, ZBTB35, CLIC3, BAD, NUDT1, PIK3C2B, TPD52, SFRP4, GZMB, PCMTD2, DIPK1A, COL9A3, DDR1, ATP6AP1, CXCL9, ZMAT3, SELENOP, VTCN1, FABP7, TCF4, MZB1, RBM39, COLGALT2, ZNF586,
AHSG, HNRNPD, COLEC12, PURA, NCOR2, TUBG1, IGFBP5, GAS1, SLC11A2, IARS2, SLC7A1, CD74, COL6A3, PRNP, HOMER1, ZNF589, SMAD7, SMC1A, MAGEA3, RNH1, RHOH, UXS1, RPIA, PDE8B, DMD,
EIF5A, MAGEA12, CD9, FOXG1, SYNJ2, USP11, NRN1, KRT23, WNK1, PHLDA1, PRR7, RBM38, SBF1, PRKD2, CDC25B, DVL3, PBX1, KCNMB1, HSPA8, SLC39A6, IDH2, CCL8, GABRP, ENO2, EPHX1,
TSPAN5, CYBA, SEC14L1, ADCY1, HACD1, MBOAT7, SLCO4A1, CCR5, TSPAN8, GNAS, BATF, GPR37, CRLF1, TMED9, FAM120A, MLXIP, CDC20, SLC16A1, HLA-B, COL15A1, NCAPD2, SPEN, DSP, PALLD, ADA,
SLC7A5, ERP29, SRSF1, MMP12, AKAP1, LUM, ZNF232, SMAD3, PLEKHB1, HMGB1, AMIGO2, IRS1, GPNMB, MYO5C, KLK11, TF, AFP, BLNK, POU2AF1, OSR2, SEMA3C, CDH1, CHST11, GANAB, MAP2K2,
GMDS, TES, MAGEA6, CDC34, TM9SF3, BMP2, SOBP, PDGFRA, MGP, MAN2A1, ACKR3, PRMT1, RABGAP1, ASCL1, PAX6, IGFBP2, POSTN, APOD, LGALS3BP, HUWE1, ACADVL, CADM1, CXCL13, AGR2, CBX4,
ZRSR2, MSL1, NPIPA1, SASH3, CYB5R2, VSNL1, GOLGA8A, RANBP1, EIF4G1, RBPJ, NCALD, HBD, EIF4G3, ALDH5A1, DDOST, MAGED1, SMOX, RRP12, EFHD1, VAMP1, SIDT2, PTGIS, SH3GLB2, FUCA1, UBA1,
CTSV, ACTN4, RAD23A, GPC3, S100P, FBXW7, QPCT, SRSF4, FNBP4, SFRP1, SPARCL1, RAD23B, MPPED2, SRC, TLE5, APOA2, ENPP1, FEZ2, TAP1, ALDH18A1, NT5DC2, EFHD2, RAB15, CKB, MEN1,
MSX1, ASPN, ATP9A, MAGEA1, FEZ1, PCBP2, MYL6B, EIF2S3, NASP, PIP5K1B, THBS2, ID2, R3HDM4, CD38, TXNIP, MACF1, ALDH1A2, REEP5, FLNA, SLC2A1, LOXL1, RBCK1, NR0B1, LMO3, CEACAM5,
PRRX1, IGSF3, NKX2-1, STC2, COL5A2, ITGA6, JAG1, ISOC1, LMO4, PLXNA1, CXCL11, GLG1, RRBP1, PWP1, BCL7A, CCL20, EGFL6, LGR5, LEF1, HSPH1

Set: Loteprednol
